Organism: Homo sapiens
Source: Enrichr library LINCS L1000 Chem Pert
Set type: genes differentially expressed after treatment with a drug or compound
Resource: https://clue.io/

Up-regulated or higher (34):
- GCAT (glycine C-acetyltransferase)
- GUF1 (GTP binding elongation factor GUF1)
- PHGDH (phosphoglycerate dehydrogenase)
- HSPH1 (heat shock protein family H (Hsp110) member 1)
- PID1 (phosphotyrosine interaction domain containing 1)
- BMP10 (bone morphogenetic protein 10)
- RAD50 (RAD50 double strand break repair protein)
- CEP104 (centrosomal protein 104)
- ZNF586 (zinc finger protein 586)
- DNMT1 (DNA methyltransferase 1)
- MELK (maternal embryonic leucine zipper kinase)
- DKFZP434A062 (uncharacterized LOC26102)
- ZNHIT1 (zinc finger HIT-type containing 1)
- KIAA0894
- NPHP4 (nephrocystin 4)
- PRCP (prolylcarboxypeptidase)
- YME1L1 (YME1 like 1 ATPase)
- ZRSR2 (zinc finger CCCH-type, RNA binding motif and serine/arginine rich 2)
- DLGAP2 (DLG associated protein 2)
- CDK10 (cyclin dependent kinase 10)
- ERAP1 (endoplasmic reticulum aminopeptidase 1)
- ITGB3 (integrin subunit beta 3)
- PRKX (protein kinase cAMP-dependent X-linked catalytic subunit)
- ARID4B (AT-rich interaction domain 4B)
- C11orf71 (chromosome 11 open reading frame 71)
- ITGB1BP1 (integrin subunit beta 1 binding protein 1)
- ECEL1 (endothelin converting enzyme like 1)
- MAP2K3 (mitogen-activated protein kinase kinase 3)
- CCDC59 (coiled-coil domain containing 59)
- CCND2 (cyclin D2)
- HSP90B1 (heat shock protein 90 beta family member 1)
- CEP57 (centrosomal protein 57)
- GATA3 (GATA binding protein 3)
- KLHL26 (kelch like family member 26)

Down-regulated or lower (14):
- AAK1 (AP2 associated kinase 1)
- ADGRB1 (adhesion G protein-coupled receptor B1)
- ARHGAP25 (Rho GTPase activating protein 25)
- BAHD1 (bromo adjacent homology domain containing 1)
- BCAT1 (branched chain amino acid transaminase 1)
- CLDN7 (claudin 7)
- DNPH1 (2'-deoxynucleoside 5'-phosphate N-hydrolase 1)
- DNTTIP2 (deoxynucleotidyltransferase terminal interacting protein 2)
- FAM182B (family with sequence similarity 182 member B)
- JADE2 (jade family PHD finger 2)
- MTCL1 (microtubule crosslinking factor 1)
- NALF2 (NALCN channel auxiliary factor 2)
- PGM1 (phosphoglucomutase 1)
- PRAF2 (PRA1 domain family member 2)

Gene list: CPC006 HEPG2 6H-manumycin a-10.0
